Organism: Homo sapiens
Source: Enrichr library RNAseq Automatic GEO Signatures Human
Set type: genes differentially expressed between conditions of a GEO RNA-seq study

Up-regulated or higher (250):
ACAT2, ACLY, ACOT7, ACSS2, ACTB, ACTG1, ACTL10, ADGRE2, ADGRE5, ADISSP, AHCY, AL513523.1, AL513523.2, ALG1, ALG3, ALYREF, AMPD2, AP2S1, APEH, ARHGAP8, ARMC6, ARPC1B, ARRDC1, ASL, ATAD3A,
ATOX1, AUNIP, BCAP31, BDKRB2, BSG, CALM1, CAMKMT, CARD10, CCNA1, CCND1, CCNE1, CCT3, CD14, CD320, CDA, CDC25A, CDC45, CDT1, CFL1, CHID1, CKMT1A, CKMT1B, CLPB, CLUH, CNN2,
COTL1, CPNE1, CSK, CTPS1, DCLRE1B, DHCR7, DHX37, DKC1, DNAAF3, DNMT1, DOCK2, DPP3, DTD1, DTYMK, EBNA1BP2, EBP, EFNB1, EIF5A, ELAC2, ELMO3, ELOVL6, EME2, EPOP, ERCC2, F12,
FADS1, FADS2, FASN, FBXL6, FDFT1, FDPS, FHOD1, FKBP1A, FSCN1, G6PC3, GALE, GCDH, GFUS, GJB2, GPR153, GTPBP3, HARS1, HAUS7, HM13, HMBS, HMGCS1, IDI1, IFRD2, IGFBP6, ILF3,
IMPDH1, INO80C, IPO4, ITGA3, KCNN4, KREMEN2, KRT81, LDLR, LETM1, LGALS1, LIPE, LMNB2, LRP8, LSM4, MACROH2A1, MAP2K3, MFSD2A, MMP9, MPP3, MROH6, MRPL16, MRPL17, MRPS12, MSMO1, MT2A,
MVD, MVK, MYBBP1A, NAA10, NAPRT, NAT10, NCLN, NDUFS8, NELFCD, NEMP2, NME1, NOC2L, NOL6, NOLC1, NOP16, NOP2, NOP56, NOP9, NT5DC2, NTHL1, NUAK2, NUDT8, NUP93, ODF2, PA2G4,
PAICS, PAQR4, PDCD11, PDLIM7, PDSS1, PFAS, PGAM1, PIGU, PLAT, PNKP, PNP, POFUT1, POLD1, POLD2, POLR1C, POLR1G, POLR3K, POP1, PPAN, PPIB, PPIL1, PPM1G, PRAG1, PRKRIP1, PRMT5,
PROCR, PRPF4, PTPRO, PTPRZ1, PUM3, PUS1, PYCR3, PYGB, QPCTL, RABEPK, RAN, RANBP1, RBBP8, RCC2, RHOBTB2, RPN2, RPS6KA4, RPUSD1, RUVBL1, RUVBL2, SCARB1, SCD, SCLY, SDF2L1, SERINC2,
SERPINH1, SH3TC2, SIGMAR1, SLC12A8, SLC12A9, SLC16A3, SLC19A1, SLC20A1, SLC25A1, SLC25A22, SLC33A2, SLC37A4, SLCO4A1, SMTN, SNRPA, SNX5, SPRR1B, SQLE, SREBF1, SRM, SRPX2, STX10, SYBU, TAP2, TCIRG1,
TCOF1, TEAD4, TH, THBS1, THEM6, THOP1, TIMP1, TMC7, TMEM97, TNFSF18, TOMM40, TRABD, TSR1, TUBG1, TUBG2, TUFM, UBE2T, UHRF1, UNC93B1, URB2, VARS1, VDR, WDR4, WDR77, ZMYND19

Down-regulated or lower (250):
DNAL4, ZBTB20, DCST2, CPEB3, DNAH6, CCDC122, PCDHB4, NEK11, MMP24, ZBTB22, CHI3L2, KLHL9, RAB8B, ARMCX3, CTC-281F24.3, MUC20, GPC3, PTGES3P1, SPOCK1, FAM227B, ACTR10, TRIM23, ETS2, FTL, PLA2G4C,
FPGT-TNNI3K, YIPF6, RP11-553K23.2, RAB11FIP2, KRT17P2, DNAJB4, SLITRK5, C18orf32, INSR, PCDHB15, DSEL, KLHL24, COMMD2, ZBED8L, MEIS1, MR1, RORC, STAM2, LCA5, RP3-449O17.1, PCDHB12, JAK2, MAP1LC3B, YJEFN3, ZNF204P,
ARMH1, PIEZO2, GAB2, PSG4, RP4-798A17.5, KLHL20, BCLAF3, SPOCK3, IGFBP3, ECM2, ARID5B, SDC2, GPRASP3, RPS4XP16, OTUD7B, MAP4K3, CKB, EFCAB7, LEPROT, MARCHF8, NOD2, REL, RP11-46B11.2, ZNF271P, LURAP1L,
ZSCAN31, PRKCE, UBE2B, IFIT5, TRAPPC6A, MBIP, MTTP, OTUD1, CCDC121, WFIKKN1, ABC7-42404400C24.1, RP11-903H12.5, HLX, ACSS1, PROS1, KRT10-AS1, TGFBR3, QRICH2, MED28, FBXO32, KIDINS220, CYLD, FNIP1, SCAPER, HS1BP3,
CILK1, KRABD2, TRIM71, C1S, ZCCHC10, TUT7, C1R, CFAP43, RAB30, C1orf226, EPC2, ZNF608, FEM1C, RRAGD, PCDHB10, RNASE4, HFM1, CD72, HCFC2, ZBTB21, GRAMD1C, ATF3, DENND4A, CAMK2D, GFPT2,
CCDC152, BBS10, ARL8B, CLDND1, FEM1B, NR3C1, WDR82P2, CASP7, CHMP1B, FAM13A, KANSL1L, CHD2, FCGR1BP, MAP3K2, CLIP1, CELF6, USP54, COL25A1, PYGO1, BEND7, WTAP, RASEF, ZFP2, KRCC1, RPSAP18,
KDM6A, ZXDA, FSBP, TRMT9B, BMPR1B, DOCK8, SEL1L3, CRBN, MGAM, HECW2, NCOA1, GTF2IRD2B, POU6F1, ZNF260, PANX2, AF001550.9, TMEM98, CERS6, TMEM42, SWT1, STX17, SLAIN2, GOLGA8M, STMN4, LDB3,
PCDHB14, CREBL2, SVIL, FNBP1L, FCGR1A, DLEC1, TAPT1, PGGT1B, ZFP37, RBMXP4, ZC3H6, RNF38, IFIT3, PUM2, ABCA3, CRMP1, ZDBF2, CXCL14, TOR1AIP1, CBLB, ZBTB41, GATA6, PPP1R9A, ANG, CTSO,
N4BP2L1, KDR, SYT15, KLHDC2, ZBTB5, PNRC1, SIRT1, GCA, SQSTM1, CD200, NFIL3, PHYH, CREBRF, HPX, H2BC5, WDSUB1, BAZ2B, ROCK1P1, PSG3, GOLGA8J, ZBTB10, FOXO4, WTIP, TIGD6, DNAI4,
TAF7, H2AC11, BLVRB, PIGC, PRKCH, SAP30L, GABARAPL1, SHROOM4, ZNF396, FILIP1L, ACVR2A, AZI2, ENPP1, HLF, SMIM14, OSBPL8, GRK4, LRRK2, NCOA2, TRABD2B, SCAND3, DSTYK, SYNRG, ABHD5, NEDD4L

Set: Mammary Mcf-10A Sr Sr-Like GSE137440 2
Study: GSE137440
